# CPC007 A549 6H-BRD-K27484191-10.0

Organism: Homo sapiens
Source: Enrichr library LINCS L1000 Chem Pert
Set type: genes differentially expressed after treatment with a drug or compound
Resource: https://clue.io/

Up-regulated or higher (36):
AAGAB, ABCB6, AFF1, AGBL5, ARID1A, ARID4A, ATXN10, BBS7, BMP3, BMP7, CCHCR1, CCL18, CDC42, CDKN1B, CEP85, CROCC, CTTN, DSN1, DTNA, GOLGB1, GOLPH3, GULP1, HAVCR1, HEMK1, HLA-DOA,
HMBS, HNRNPUL2, KDM3A, MX2, NPM1, NRF1, PLK1, PPARG, SLC3A2, SYK, TNPO2

Down-regulated or lower (58):
- STK38 (serine/threonine kinase 38)
- NR2F6 (nuclear receptor subfamily 2 group F member 6)
- STAMBP (STAM binding protein)
- BRCA2 (BRCA2 DNA repair associated)
- RPAP1 (RNA polymerase II associated protein 1)
- ARHGAP33 (Rho GTPase activating protein 33)
- PMPCA (peptidase, mitochondrial processing subunit alpha)
- ASPN (asporin)
- ATP2A3 (ATPase sarcoplasmic/endoplasmic reticulum Ca2+ transporting 3)
- KAZALD1 (Kazal type serine peptidase inhibitor domain 1)
- PTK2B (protein tyrosine kinase 2 beta)
- PRPF18 (pre-mRNA processing factor 18)
- HLA-DRA (major histocompatibility complex, class II, DR alpha)
- ASGR2 (asialoglycoprotein receptor 2)
- ELK4 (ETS transcription factor ELK4)
- ST3GAL6 (ST3 beta-galactoside alpha-2,3-sialyltransferase 6)
- DSP (desmoplakin)
- B3GALT1 (beta-1,3-galactosyltransferase 1)
- GRIN1 (glutamate ionotropic receptor NMDA type subunit 1)
- FKBP4 (FKBP prolyl isomerase 4)
- IFT74 (intraflagellar transport 74)
- TES (testin LIM domain protein)
- ZNF783 (zinc finger protein 783)
- ATF4 (activating transcription factor 4)
- SNHG20 (small nucleolar RNA host gene 20)
- IL27RA (interleukin 27 receptor subunit alpha)
- ITIH3 (inter-alpha-trypsin inhibitor heavy chain 3)
- ID4 (inhibitor of DNA binding 4)
- NR0B1 (nuclear receptor subfamily 0 group B member 1)
- DNAH3 (dynein axonemal heavy chain 3)
- PRR5 (proline rich 5)
- APOC4 (apolipoprotein C4)
- ITGB3 (integrin subunit beta 3)
- TMEM97 (transmembrane protein 97)
- PNLIPRP2 (pancreatic lipase related protein 2 (gene/pseudogene))
- RPP38 (ribonuclease P/MRP subunit p38)
- ZNHIT6 (zinc finger HIT-type containing 6)
- PUS7L (pseudouridine synthase 7 like)
- CLEC7A (C-type lectin domain containing 7A)
- LLPH (LLP homolog, long-term synaptic facilitation factor)
- ZNHIT2 (zinc finger HIT-type containing 2)
- CACNA1I (calcium voltage-gated channel subunit alpha1 I)
- IL16 (interleukin 16)
- ZNF79 (zinc finger protein 79)
- MISP (mitotic spindle positioning)
- NPBWR2 (neuropeptides B and W receptor 2)
- CDC14B (cell division cycle 14B)
- NMT1 (N-myristoyltransferase 1)
- AASS (aminoadipate-semialdehyde synthase)
- AKAP13 (A-kinase anchoring protein 13)
- HBB (hemoglobin subunit beta)
- EPS8 (EGFR pathway substrate 8, signaling adaptor)
- BRD3OS (BRD3 opposite strand)
- PMP22 (peripheral myelin protein 22)
- ADA (adenosine deaminase)
- KAT8 (lysine acetyltransferase 8)
- NR0B2 (nuclear receptor subfamily 0 group B member 2)
- ABCE1 (ATP binding cassette subfamily E member 1)
